Organism: Homo sapiens
Source: Enrichr library LINCS L1000 Chem Pert Consensus Sigs
Set type: genes differentially expressed after treatment with a drug or compound
Resource: https://maayanlab.cloud/sigcom-lincs/#/Download

Up-regulated or higher (246):
TOP2A, PON3, GTPBP8, IRF8, TACSTD2, CDC42, FUS, ESR1, CDC25A, PGD, FEN1, MYLK, FCN1, TRIM44, NT5DC2, UBP1, LGALS2, ID4, LAT2, PNN, ARID1A, UGT2B28, NKG7, PTGER4, SPINK2,
KCNMB1, GALNT12, RRP1B, CXCL9, DACH1, TARBP1, AGR2, AR, CD14, SRSF6, ADGRA3, TOP2B, NOP16, CCL19, KCND3, CHD7, ACAT2, CRIP1, SCD5, ATP8A1, F2R, CSAD, CLU, PODXL, MAP7,
MCM3, MPHOSPH9, CDH3, PRKCB, ETV1, PHACTR2, GALNT3, TCTA, RRBP1, ADAMDEC1, ADGRL2, MYO5C, IQGAP2, CLDN4, DHFR, SLC27A2, CFP, RASSF2, RAB27A, SNRPD1, SNRPB, SELL, NCAM1, SVIL, PROM1,
TARP, LMNB2, TBX2, ZWINT, CENPU, ACOX2, PTPRD, PLA2G2D, PLBD1, LAMP5, UBE2C, SORBS2, NAAA, CYFIP1, GINS1, PRR11, NOP56, ASPM, ZBTB35, SLC7A6, YKT6, FANCL, YWHAE, STX1A, NASP,
KAZN, CTPS1, YWHAB, KRT7, ZNF160, HMGB2, C7, CYBB, DDX46, HGF, TRMT2B, TBC1D4, KIF18B, PHLDA2, TMPO, PLK2, CLEC11A, PRKCH, DIO1, POLG2, CYP1A2, CELF2, PLAC8, CTSH, TGM2,
ARGLU1, COG7, COTL1, CAPG, PRPF19, TRIM28, LYZ, GOLGA8H, LMO2, CCP110, PASK, GRB14, MICAL1, TLE4, MS4A6A, CYP2E1, SPDEF, HIRA, CTR9, RARRES1, ESF1, ENG, SPINT2, RELN, CES1,
CSTA, RUFY3, DDX5, TRIB2, NR2F1, APOA2, TNFSF4, PLEK, LTF, TNFAIP2, EFHD2, PSIP1, DHTKD1, CILP, AHR, TFF1, PCP4, KCTD12, MSH6, BCLAF1, SRRT, ARHGDIB, CD93, MGP, CCNA2,
NR2F2, BCHE, ABAT, SOSTDC1, RAD23B, MAN1C1, MYB, PAN2, NCALD, CST3, PSRC1, PXDN, BMP4, MELK, DNASE1L3, TP53, MARCKSL1, ISLR, CSE1L, ARL4C, SEC23B, CKB, KIF15, GZMK, ZNF721,
FBP1, HSD17B6, KIF20A, TPM4, SUPT16H, ACTR2, ACTN1, HNRNPM, HNRNPH1, LMNB1, NUP43, C1QBP, SEMA4C, GNAS, OLFML2A, TIMELESS, IDH3B, MCM6, PCNA, SLC5A6, MLXIP, KYNU, PMM2, CENPE, F12,
LIPG, MMP7, BCL2, FCER1G, IGF1, GBP1, RNF130, PTGIS, ANP32A, HHEX, SLCO1B3, ELP5, DNAJC7, CD200, MCM2, CENPF, CXCL10, CBX5, CCR1, NPIPB3, FAM171A1

Down-regulated or lower (248):
RGS2, YPEL5, INHBB, PHGDH, RNASE1, MAP1LC3B, CLIC5, TPSB2, ECI2, TOB1, ATP1A1, MT1X, XBP1, CYTIP, AREG, ZNF395, FOXF2, CRISP3, NAMPT, RRAD, PTX3, RRAGC, TWIST1, LGALS3BP, FABP5,
SDC4, KRT14, KRAS, CAV1, CARMIL1, VAT1, TIMM9, BAG2, CREM, MYBPC2, SSPN, SEMA3C, WDR45, MIA, ACOX1, SLC16A1, PER1, DAXX, PDGFA, ZNF331, COLEC12, MX1, FADS3, IFI6, SDC1,
SGCB, ITPR3, SLC39A14, ISG15, GABARAPL2, HEY1, BCAR3, PPARG, SLC7A11, AKR1C2, CPA3, ID3, ZBTB16, SDCBP, TREM2, PPOX, CDKN1A, KLK10, PCOLCE2, LYPLA1, CXCL8, TESK1, TAC1, EIF1AY, SLPI,
FABP4, CCN3, NUP93, CAST, APOD, ELOVL4, SELENOW, PDZD2, S100P, SEC14L1, FOLR1, ISG20, MAGEA3, LOX, SMAD2, SNAI2, CYB5R1, SHC1, KLF5, BACE2, TMEM59, ABCC4, LGALS4, HSDL2, ALOX5,
UBE2E3, TSC22D1, SERPINB5, STAT3, IFIT3, UPP1, LIPA, ANXA4, CNN3, SP110, INPP4B, HSD17B2, G0S2, NDUFB5, PRDX2, SUPV3L1, ADD3, CIAO3, SLC1A1, CAP2, DNAJB1, CSNK2A2, ELL2, CXCL14, E2F2,
HPGD, OAS1, KLF9, IFI27, AVPI1, LAGE3, TECR, AQP1, NPTX2, TPSAB1, VPS26A, AKR1C3, AMDHD2, UBE2B, LMO3, CEBPB, MDK, DLX2, TIPARP, MVP, MT1F, TBC1D15, IL15, GPNMB, CFD,
SOS1, ARID5B, JCHAIN, HBP1, AKR1C1, UAP1, PLA2G4A, BAG3, MME, SCUBE2, HERPUD1, PPBP, MT1E, BTG1, DNAJB9, ADIPOQ, RGCC, LTBP1, DNAJB2, TMEM140, WIPI1, CD59, TSPAN3, OPTN, TXNIP,
FAH, CD52, MOSPD1, RCAN1, IFIT1, MYBPC1, MAGEA6, ATP6V1H, LPL, SPINK1, TNFAIP6, MYH4, ATF3, BTG2, SIK1, SHB, WDR13, ARHGEF12, HOXC10, PHF11, ANXA11, HOXB6, MT1HL1, MOXD1, RANBP9,
TIMP4, CD55, TENT5A, CLGN, KIFAP3, LYRM1, LMBRD1, CAV2, KAT2B, GEM, LIF, IFI35, CLC, S100A2, TPD52, CCNI, TUBB2A, POPDC3, RHOQ, MT1M, DDIT3, ASNS, SGCE, HOXC6, RNF115,
DPP4, PRR4, BTG3, UBE2H, JMJD6, DDIT4, SLC2A5, GPC4, MXI1, BHLHE41, CDK16, MT1G, ADIRF, TFAP2A, MT1H, GALNT10, RRAGD, SCGB1A1, TRHDE, MAGEA1, CUTA, BCAT1, TMBIM1

Set: Pravastatin
